Gene set: PRDM12
Species: Homo sapiens
Database: Harmonizome dataset CM4AI KOLF21J CRISPRi Gene Perturbation Atlas
Description: PR domain containing 12.  (NCBI Entrez Gene Database, 59335)
Set type: gene perturbation
Association: gene-gene perturbation associations by differential expression of gene A following perturbation of gene B
Measurement: gene expression by RNA-seq

Increased expression (184):
RP1, UMODL1, OR1L6, C11orf87, ANKRD34A, GPR26, TUBB8, HBA1, SH2D6, PDZD9, PGBDF, TM4SF4, ATG9B, SPINK6, BTN1A1, LRRTM1, LIPN, SPINK14, MUC22, B3GNT8, GPR179, OXER1, TMEM88, NEUROD1, GALP,
TWIST1, GPT, SOST, BTBD16, IL23R, SLC22A7, MYL4, GYS2, OR2J2, GALR2, RASSF6, ZNF503, SLC6A2, SLC6A1, DOK7, PDC, KRT80, SPEM1, TRAPPC3L, ROPN1B, OTOS, GIPC3, PYDC5, CIROP, TEX55,
TEX13C, MYMK, ADAMTSL4-AS2, DAAM2-AS1, ZC3H11C, TSPAN8, PTH, NR0B1, HLX, ACKR5, PRB1, CYP26C1, SNRPC, IL12RB1, ACTL10, CDX2, PTPRQ, ARL5C, PCDHB10, TRIM63, TNFRSF17, VSX2, GOLGA7B, SLC9A2, SPMIP11,
ADORA3, ZNF474, CSAG1, CAMK2B, ASTL, SAMD5, FCN3, UTS2B, PDCD1LG2, NT5C1B, SPRN, TSPAN32, ANKRD62, EGR2, SEC14L3, PCDHGB5, AQP6, CST1, CDHR5, CST7, UGT2B15, CT55, EMX2, ERICH6B, LRCOL1,
INHA, PCDHGA3, CCDC185, LHX3, CD27, ANKRD33, OR56B1, CTRB1, MLC1, WFDC10A, APOL3, GRAPL, MAGEA10, SLC34A3, ITGA8, SDSL, PADI1, PATE1, PHACTR3, GH1, POU4F1, GPR149, TBKBP1, LAMB3, ACKR2,
EPX, POTEI, LIMS3, PIK3C2G, SLITRK2, OR52N4, ANXA1, TBX20, MEGF8, YBX3, ACTG1, REC8, GFOD2, CBLL1, FAM89A, HAUS4, SMTN, CTDSP2, CCT8, CDCA3, MED14, APMAP, NAA35, MED28, BUB1B,
CNTNAP3B, HDGF, MOGAT3, NAE1, AFF1, STARD3, ZNF35, CALHM6, SPR, ZDHHC4, ACTC1, RAB3A, ENOSF1, TOM1L2, ZSCAN20, FAM162A, BZW2, NPIPB13, STAG3, CWC25, B4GALT4, PREPL, LONRF1, TASP1, NFKBID,
PSMD14, DACT3, GOLGA8A, RGS7BP, HSD17B10, TP63, TBX22, TBC1D19, ELL

Decreased expression (97):
- PKD1L1 (polycystin 1 like 1, transient receptor potential channel interacting)
- LIME1 (Lck interacting transmembrane adaptor 1)
- ARC (activity regulated cytoskeleton associated protein)
- TMEM190 (transmembrane protein 190)
- ACSL3 (acyl-CoA synthetase long chain family member 3)
- SIAE (sialic acid acetylesterase)
- MAP3K4-AS1 (MAP3K4 antisense RNA 1)
- SLC22A6 (solute carrier family 22 member 6)
- SERPINC1 (serpin family C member 1)
- ACOT12 (acyl-CoA thioesterase 12)
- SYTL4 (synaptotagmin like 4)
- FGD3 (FYVE, RhoGEF and PH domain containing 3)
- C11orf86 (chromosome 11 open reading frame 86)
- ANKRD42-DT (ANKRD42 divergent transcript)
- UNC13C (unc-13 homolog C)
- SCG2 (secretogranin II)
- SH3TC2 (SH3 domain and tetratricopeptide repeats 2)
- GATA3 (GATA binding protein 3)
- MCHR1 (melanin concentrating hormone receptor 1)
- ELFN2 (extracellular leucine rich repeat and fibronectin type III domain containing 2)
- EPOP (elongin BC and polycomb repressive complex 2 associated protein)
- LHFPL7 (LHFPL tetraspan subfamily member 7)
- GSTT2B (glutathione S-transferase theta 2B)
- SEL1L2 (SEL1L2 adaptor subunit of SYVN1 ubiquitin ligase)
- KCNA7 (potassium voltage-gated channel subfamily A member 7)
- DRD2 (dopamine receptor D2)
- TM4SF19 (transmembrane 4 L six family member 19)
- C1QL3 (complement C1q like 3)
- TMEM139 (transmembrane protein 139)
- C1orf105 (chromosome 1 open reading frame 105)
- DYRK2 (dual specificity tyrosine phosphorylation regulated kinase 2)
- EMILIN3 (elastin microfibril interfacer 3)
- TADA1 (transcriptional adaptor 1)
- CCDC196 (coiled-coil domain containing 196)
- ZBTB9 (zinc finger and BTB domain containing 9)
- SPIN2B (spindlin family member 2B)
- CACNA1I (calcium voltage-gated channel subunit alpha1 I)
- TNNT1 (troponin T1, slow skeletal type)
- TRDMT1 (tRNA aspartic acid methyltransferase 1)
- TTPAL (alpha tocopherol transfer protein like)
- ALKBH5 (alkB homolog 5, RNA demethylase)
- ILF3 (interleukin enhancer binding factor 3)
- POLN (DNA polymerase nu)
- CENATAC (centrosomal AT-AC splicing factor)
- SUMF1 (sulfatase modifying factor 1)
- NOS3 (nitric oxide synthase 3)
- PCDHGC3 (protocadherin gamma subfamily C, 3)
- SSUH2 (ssu-2 homolog)
- CGREF1 (cell growth regulator with EF-hand domain 1)
- HSD17B3 (hydroxysteroid 17-beta dehydrogenase 3)
- APBB2 (amyloid beta precursor protein binding family B member 2)
- PAN3 (poly(A) specific ribonuclease subunit PAN3)
- ABL1 (ABL proto-oncogene 1, non-receptor tyrosine kinase)
- HYPK (huntingtin interacting protein K)
- NPIPA6 (nuclear pore complex interacting protein family, member A6)
- SCAF1 (SR-related CTD associated factor 1)
- INSYN1 (inhibitory synaptic factor 1)
- RBM5 (RNA binding motif protein 5)
- SLC25A13 (solute carrier family 25 member 13)
- GP1BA (glycoprotein Ib platelet subunit alpha)
- LRATD2 (LRAT domain containing 2)
- CEP57 (centrosomal protein 57)
- SYNC (syncoilin, intermediate filament protein)
- NUP188 (nucleoporin 188)
- LGI4 (leucine rich repeat LGI family member 4)
- GRAMD1A (GRAM domain containing 1A)
- CUL4B (cullin 4B)
- CELF1 (CUGBP Elav-like family member 1)
- OXCT1 (3-oxoacid CoA-transferase 1)
- KLB (klotho beta)
- SLC52A1 (solute carrier family 52 member 1)
- ZNF574 (zinc finger protein 574)
- RBM7 (RNA binding motif protein 7)
- SMIM30 (small integral membrane protein 30)
- CCNY (cyclin Y)
- SDCCAG8 (SHH signaling and ciliogenesis regulator SDCCAG8)
- PNO1 (partner of NOB1 homolog)
- XXYLT1 (xyloside xylosyltransferase 1)
- CHRM2 (cholinergic receptor muscarinic 2)
- NECTIN2 (nectin cell adhesion molecule 2)
- MRPL21 (mitochondrial ribosomal protein L21)
- MPHOSPH8 (M-phase phosphoprotein 8)
- FERMT2 (FERM domain containing kindlin 2)
- TNFAIP3 (TNF alpha induced protein 3)
- PUS7L (pseudouridine synthase 7 like)
- CDH10 (cadherin 10)
- RNF17 (ring finger protein 17)
- TLE6 (TLE family member 6, subcortical maternal complex member)
- SRRD (SRR1 domain containing)
- ZNF655 (zinc finger protein 655)
- UST (uronyl 2-sulfotransferase)
- BANP (BTG3 associated nuclear protein)
- AMZ2 (archaelysin family metallopeptidase 2)
- SFXN4 (sideroflexin 4)
- CLDN1 (claudin 1)
- ESYT1 (extended synaptotagmin 1)
- MTMR9 (myotubularin related protein 9)
